# Cell-essential genes in SK-BR-3

Organism: Homo sapiens
Source: BioGRID ORCS
Library: Avana (CRISPRn, knockout, Cas9)
Format: Pool, negative selection
Genes scored: 17670
Analysis: CERES
Hit criterion: Score.2 (FDR) < 0.05
Study: Meyers RM (2017), PMID 29083409

To identify gene hits at an FDR < 0.05, ORCS estimated FDRs for the CERES Avana dataset using customized gold-standard positive and negative sets of genes. The custom positive set included genes essential in at least 90% of cell lines in both the CERES Avana dataset (PMID:29083409) and the 10 lines included in Bertomeu et al. (PMID:29038160). The custom negative set included genes essential in zero cell lines from one of the two datasets and in <=10% of the other dataset.

Hits (1809):
RAN, PSMB6, BUB3, POLR2L, VPS25, SNRPD1, PSMB3, PSMD7, TBC1D3C, ETF1, SARS1, EIF3E, RACK1, YRDC, KIF11, EEF2, HNRNPK, PSMD14, CDC123, SFPQ, CHAF1B, NCAPG, CDC45, ATP6V0C, CDCA8,
RPL23, SRSF2, UTP4, ANKLE2, RRM2, KPNB1, SMU1, PSMD6, TXNL4A, LSM2, FARSB, LUC7L3, PSMA3, XAB2, CLTC, SNRNP200, THAP1, SPC24, PAFAH1B1, RPS20, MYC, YARS1, EIF2S1, PUF60, RPL37,
PRPF8, CDK7, CDC5L, RUVBL1, WDR82, CDC27, SF3A1, NIP7, PPWD1, POLR3H, AARS1, SAP18, POLR1C, GINS2, SF3B4, DBR1, POLR3K, SNRPF, COPB1, SNRPB, DTYMK, MASTL, RPL12, NUP43, TUBB,
POLR3A, RBM8A, MIS18A, POLR2I, ESPL1, SNRPE, PCNA, POP5, WDR43, HAUS1, POLR2E, PHF5A, RPS13, PFDN2, CHEK1, RNGTT, PPP1R15B, SOD2, PRPF31, SF3B5, PRELID1, NMT1, DUT, FAU, POLR2A,
WBP11, AIRIM, CCT3, SF3A3, SRSF1, BRF2, SAE1, LONP1, CPSF1, LRR1, RPS9, CDC20, KIF18A, SF3B3, VCP, SBDS, CWC22, GEMIN5, SNRPA1, ZNF830, HSPE1, KARS1, SRSF7, HNRNPU, COPG1,
SEC13, VHL, RRM1, RPL18, PRPF19, PSMA6, NEDD1, PSMA1, LYRM4, MED30, RPL9, NUDT21, ARIH1, CCT4, UBTF, NSF, WARS1, RPL11, CPSF4, ZMAT2, INTS9, SF3B1, GUK1, SF3A2, CENPK,
LTO1, RFC3, ELP5, PGD, RUVBL2, SNAPC1, PSMD4, DHX37, RPAP1, RPS19, DHDDS, DHPS, MTOR, RPP40, POLE2, DDB1, RFC2, UTP15, RPS29, SS18L2, PSMB5, MED8, WEE1, RBM25, CDAN1,
PRIM1, DYNLRB1, PELP1, RNPC3, CFAP298, RPL27, PSMC5, MCM2, BUD31, KTI12, NUS1, DHX8, INTS11, RPS6, DPAGT1, PCBP1, RPA1, RPE, ISY1, RRP12, SDE2, CIAO2B, MMS22L, PSMC3, CDK1,
DONSON, CENPW, SNU13, USP5, NELFB, SOD1, ELOB, PABPN1, U2AF1, ACTB, WDR75, RPLP2, CDT1, DNAJC17, NFS1, RPAIN, XRCC6, XPO1, YJU2, SPC25, RPL10A, ERH, RPA2, TIMELESS, ANAPC4,
COPS5, RPS11, PSMG4, BIRC5, SRSF11, EIF3A, SMARCB1, PRPF38B, NEDD8, DDX49, BRF1, PSMB4, RPLP0, POLR2D, TARS1, SNRPD2, RPL4, COPS6, TBC1D3H, CHORDC1, NDC80, CIAO3, GRPEL1, SRSF3, SNAPC2,
MED11, ISCU, SRP54, HSPA9, ANAPC11, CIAO1, NAE1, LSM7, CHMP6, DNM2, GPS1, TOP2A, ADSL, SUPT6H, CDC16, UBC, WDR18, CDC23, CNIH4, KDM2A, PLK1, TYMS, TANGO6, POLR2C, URI1,
RPL24, PPP1R8, DYNC1I2, SNAPC5, EFTUD2, URB1, PDRG1, CNOT3, POLD3, SMN2, CTCF, IK, PSMD11, SAP30BP, KANSL3, HEATR1, SON, RBBP6, PSMA5, ANAPC2, AURKB, RPS16, UBE2M, CARS1, INTS3,
SSU72, RPS28, SLC39A7, TSR1, SF3B2, EIF1AD, ELL, NOC3L, NARS1, INTS8, DDX41, POLR3B, GINS1, TRMT112, SMC2, ZNHIT2, NUP85, SLU7, ELP3, TRAPPC3, PRPF38A, TNPO3, NCBP2, POLR1A, CENPN,
ARCN1, DAD1, PSMA7, SRP14, MCM4, UBR4, RPS8, SF1, RPP30, MVK, GET3, HAPSTR1, RPS3, HNRNPH1, CLNS1A, BUB1B, SNRNP25, NUP93, CAPZB, RPL14, TXN, PSMD13, ATP6V1A, PTPN23, ZPR1,
TBCC, EIF2B2, COPA, EXOSC6, GPN2, CHD4, MAK16, ST20-MTHFS, CSNK2B, DDX55, EIF4A3, PCF11, GINS4, HAUS5, HINFP, SGF29, UBL5, U2AF2, THAP11, SNRNP27, RACGAP1, UFD1, ALG11, TRAPPC1, DYNC1H1,
NOL10, ALG2, CCNA2, TUT1, TTC27, GTPBP4, POLR2J, UPF1, DPH3, SEH1L, RPP21, RPL7A, PWP2, RPS17, TUBGCP2, MARS1, YPEL5, COPS8, SEC61A1, COPB2, SMC3, THOC1, ECT2, SMG6, RPL13,
POLR2K, ARL2, GSPT1, RPL18A, IMP3, PSMA2, PSMA4, KIF23, DTL, NOC4L, MTREX, SLC7A6OS, EIF3G, MMS19, PDCD11, TAF1C, TRNT1, ACTL6A, EIF5, VIRMA, LETM1, RPL17, SNW1, PRC1, RPS18,
NLE1, HSPA5, EIF3CL, BYSL, FBL, RCC1, ATP6V1F, NUP133, DDX56, PFN1, ATP1A1, CLP1, EP400, TCP1, RBM22, RMP64, INCENP, GTF3A, ELP6, ZBTB11, PRMT1, UBE2N, RPS15A, POLE, SNRNP70,
MVD, ATP6V0B, NXF1, PSMB2, TFRC, NOB1, DNM1L, PHB1, GTF3C6, VPS18, VPS41, OSGEP, UXS1, COPS3, NCAPD3, WDR12, ACO2, EIF3I, TFAP2C, TRAPPC8, PRPF6, CHAF1A, GEMIN4, NAA50, GPN1,
POLR3D, POLR2B, RFC5, BRD4, TRAPPC4, SNRPC, CPSF2, HNRNPC, PMPCA, NUF2, RAD9A, GPN3, CTU2, ATP6V1G1, CHERP, PFDN6, STRAP, PRMT5, PAXBP1, RIOK1, EXOSC4, TOP3A, RPL38, RPL3, QARS1,
PCBP2, SYF2, HNRNPM, SNRNP40, PSMG3, RNMT, CSTF3, H2BC11, TAF6, HMGCS1, METTL16, FOXD4, DHX15, COPS4, CDC7, HSF1, ELP1, PABPC1, MLST8, IMP4, THOC7, MCM5, BOP1, ZBTB35, TONSL,
EMC3, TAMM41, CTPS1, SYMPK, NAPA, RPS24, PSMC6, RAB10, RSL24D1, TERF2, HARS1, AP2S1, KRI1, PSMD3, POLR2G, EIF2B3, TUBG1, DHX33, RPL8, PPP6C, NIFK, EIF2B4, XRN2, THOC3, RPL32,
YY1, VARS1, AFG3L2, RPP14, NUP205, SART3, CDK9, PAM16, SUPT5H, OIP5, KCTD10, BANP, PPP1R11, CDC37, NOP10, MCM3AP, GAPDH, TICRR, ORC6, RANGAP1, GTF2A2, SNAPC3, MRGBP, WDR77, RPN1,
EIF4A1, SPOUT1, SRP72, WDR74, PMPCB, ACTR2, VPS33A, MDN1, EXOSC8, PPIL1, DDX47, EIF4G2, EIF2B1, PPP4C, CNOT1, DDX10, PES1, PSMD1, GET1, ARMC7, WDR5, RPL5, LSM3, MRTO4, CKAP5,
DARS1, YKT6, SSRP1, MARCHF5, AHCYL1, SMARCA4, TLN1, NSA2, AHCY, SRBD1, NELFA, TAF5, TINF2, IARS1, MED9, CRCP, IPO11, RPS27A, MAT2A, AHCTF1, SMNDC1, NCAPG2, NUP107, RRN3, FARSA,
SNRPG, TOMM22, RRAGA, RPS3A, TRRAP, CHMP5, UMPS, CCT2, GMPS, RPL31, RICTOR, BMS1, NUTF2, NOP58, PDAP1, DDX42, CTDP1, DDOST, NVL, SACM1L, H2BC6, CENATAC, CHMP2A, POLD1, ERBB2,
IPO7, CACTIN, RABGGTB, TADA3, HYOU1, SHQ1, CPSF3, RPS23, MTBP, NCAPD2, NOP16, KCMF1, COPZ1, CCT8, PKM, USP36, NOP2, PPP1R12A, ZNF207, PPP1R2, GBF1, RBM14, HSPD1, WDHD1, SPCS3,
CIAPIN1, TBCB, SMC4, SASS6, DCTN5, KRTAP4-2, ACTR8, TPX2, KIN, VMP1, CRNKL1, SNRNP35, RPS15, CCT5, BRIX1, IPO13, H3C15, PIK3C3, EIF5A, ALDOA, PSMD2, POLR3F, POLA2, GRHL1, UBA2,
ERBB3, RPAP3, RABGGTA, DDX24, PRPF40A, LSM6, NCBP1, DENR, AP1B1, RAD21, NOL9, NHLRC2, SMARCE1, YJU2B, HAMP, CDC40, NACA, PRPF3, MCM6, TIMM13, SRRM1, TOMM40, CEP43, SRP68, UTP20,
RBBP4, TIMM10, DDX54, CCNH, FMC1-LUC7L2, TBL3, RPS14, KAT8, TRPM7, SRPRB, NOP14, NBAS, BDP1, POLR1B, LSM4, TADA2B, UBAP1, RPA3, MED4, EIF3D, HECTD1, URM1, CCAR1, SBNO1, TRAPPC11,
THOC5, FERMT2, FIP1L1, VPS13D, MAD2L2, BANF1, HAUS6, SMG1, PPP2CA, USP7, MCM7, POLR3E, BUD23, MRPL10, NUP160, DMAP1, ABCE1, PPAN, DHFR, EIF3F, RPL26, RBM19, RPS2, CDIPT, NCAPH2,
U2SURP, DCTN6, RAE1, LSM8, IARS2, INTS1, RPLP1, FNTB, PPP1R10, NRF1, EEF2KMT, RPL19, UTP18, TERF1, PMF1, RPS25, RPTOR, LSM12, EXOSC10, WDR7, GTF2B, PPP1R7, POLR2F, MIS18BP1, RBBP5,
FCF1, APC, ATF4, SNIP1, TAF8, JAZF1, RPL7, MFAP1, SMG5, TELO2, TRIAP1, SCFD1, POTEG, COASY, NFYB, TSPYL5, MCM3, TRIT1, SCAP, GNL2, PYROXD1, NFYC, H2BC13, AP2M1, GINS3,
UROD, PNN, NDOR1, DCTN3, GTF2E1, ZMAT5, GARS1, VPS51, TARDBP, NR2C2AP, EPRS1, NOP56, PHB2, NOL6, PDCD2, SMARCA5, CENPA, YARS2, EIF1, CAD, UQCRH, HJURP, PCID2, NDUFAB1, WDR91,
EIF3M, USP8, RFT1, EP300, PPIL4, TAF6L, HMGCR, MED26, SUPV3L1, EBNA1BP2, UPF2, PAK1IP1, DDX23, ROMO1, PGS1, SART1, NPLOC4, ELP2, PI4KA, FXN, ESS2, EIF3B, NAA15, SNAP23, SRP19,
ELAC2, AFG2A, RGPD6, RRS1, ANAPC5, MED17, SRSF10, KATNB1, RPL35, SRSF6, NOL7, TPR, FOXA1, RSL1D1, YEATS4, NUP62, TMED7, TAF5L, GRWD1, RRP7A, TARS2, ZNF559, RAD17, EIF6, SNRPD3,
CEBPB, TIMM44, ARGLU1, EEF1A1, SUGP1, DDX18, COPS2, CMPK1, EMC7, GNB1L, RPS12, BORA, CCNK, TUBGCP4, JMJD6, PHAX, GEMIN6, BAP1, HDAC3, TUBB8, AQR, CHCHD1, RPL6, HYPK, H2AC12,
TTI2, CHMP7, RNPS1, ACIN1, BIRC6, UBA3, FAM86B1, CSNK1A1, POLR1F, RBM39, ATP6V1E1, RPN2, POLR2H, SNUPN, GFPT1, ASB3, AFG2B, WDR24, MAPKAP1, EXOSC7, SLC25A3, MYH9, LRRC37A3, SNF8, CDC42,
GJA3, H2BC14, COG3, CTBP2, PLRG1, EIF2B5, DNAJC8, MPHOSPH10, RPSA, PRPF4, NFRKB, PLK4, STX5, EIF4E, CSE1L, GTF3C3, EXOSC2, HSPE1-MOB4, VPS35, NOP9, DDX11, DNAJA1, TOP1, TUBGCP5, PTBP1,
NHP2, IFITM3, RPL36, CSTF1, EXOC3, PSMC1, MED22, RCL1, VPS28, SNRPB2, TTC1, H2AC20, HAUS4, UBE2H, SAMD4B, POLR1E, TKT, SUZ12, NUP98, PRELID3B, TOMM20, H2BC4, DLX3, XRCC5, TSG101,
MED6, TPP2, THG1L, MRPL21, SUPT16H, NUP54, RPS5, SETD1A, SRP9, GTF3C5, CRLS1, RMI1, IREB2, NMD3, DDX19A, STX18, TSEN54, CINP, 729574, GTF2A1, INTS2, TEAD4, NDE1, STIL, EEF1G,
KMT2D, RPS27, RTF1, TOPBP1, TUBA1C, MAU2, SNAPC4, INTS5, UBE2L3, KAT5, HAUS8, TMED2, TRAPPC5, NAT10, MED1, ITGAV, PTPA, SPRTN, TFIP11, RIOK2, RSRC2, TACC3, ATP5ME, VPS37A, ENO1,
INTS6, GSTT2B, PSME1, FBXO5, ZMYND8, DLG1, KRR1, USPL1, POLR1H, MZT1, NUDC, HTT, TMA16, KRABD5, VMA22, HAUS3, EPN3, OR4F4, ECD, SRFBP1, RAB7A, GOSR2, RARS2, H2AC8, GRHL2,
CENPT, MAD2L1, WDR55, RBBP8, PDCD6IP, NDUFS5, NAPG, SYS1, HGS, CCDC51, RPAP2, GTF3C1, BCLAF1, EXOSC3, IDH3A, TBCA, LAMTOR3, RBM42, RRP1, AURKA, TBL1XR1, PPIL2, INTS4, PSMD12, NCAPH,
PIK3CA, UTP23, MIS12, PAK2, ATR, MEN1, NUP155, EXOSC5, EFL1, TADA1, DDX20, UTP3, NBPF11, GNPNAT1, GCN1, PPP2R3C, ERCC2, ITGB5, SDHD, SF3B6, NSMCE3, UTP11, MTSS1, MYBBP1A, SPCS2,
CEP131, ZNHIT3, PSMD8, TTK, PNO1, XPO5, DIS3, MED18, ZNG1B, NOL12, GALP, CPSF6, PAF1, UFM1, RPL27A, PAICS, MRPL33, NUP88, CENPH, NUP153, SDHB, ZC3H18, NSMCE1, AARS2, CRKL,
ANAPC1, COX7C, RPL23A, MEPCE, BORCS7, TBCD, POP1, PIK3R4, ALG1, TGS1, FAM32A, JAGN1, SEC61G, RANBP2, ILF2, PPIE, TAF7, EWSR1, OTOP1, MAEA, H1-4, INTS7, DDX27, DDX51, ACTR6,
TMEM208, ZBTB17, CFDP1, DHODH, MTPAP, FEN1, TCOF1, ALG14, RBM17, PREB, DNAAF10, CDK2, RPL17-C18orf32, ICE1, NRDE2, PSMC4, LTV1, WDR3, EXOSC1, PELO, COG2, MTMR6, PSMC2, GLE1, MRPL12,
WDR26, SLC25A10, TBP, NUP214, GSDMA, SKIC8, GTF2F2, ALG1L1P, CDK4, SDC1, ATP6V1D, KDSR, KLHL11, AKT1, KANSL1, ANAPC13, WDR25, TMED8, CTU1, PGAM1, EED, RBM48, MED21, HMGN2, GFER,
POLR3C, RABIF, MRPL4, EMC2, CFD, MIOS, RBMXL1, OR7D4, TUBGCP3, DHX16, AK6, RPIA, MED28, YAP1, FAM25G, SKP1, DERL2, PTPMT1, KRT10, FAF2, MRPL39, CUL1, TTC4, NOTCH2NLA, ATP2A2,
CCDC86, DOHH, AKIRIN2, SKP2, ZNF317, STRN, CLSPN, STX4, CWC27, DNAJC13, RTCB, MRPL45, GTF2E2, PSMB1, NUBP1, CDC6, WDR70, ARHGEF7, CTNNBL1, TUBA1A, GGTLC2, EIF2S2, WNK1, PDCD6, PPARGC1B,
GRK2, EIF3H, ESF1, NOLC1, BECN1, ATIC, EXOC5, ILF3, GRB2, RAB11A, AAMP, RNF4, DCAF15, CNOT9, PNPT1, NUDT4, CUL2, ADSS2, GNL3, SLC3A2, ATP5MF, ARF1, POLD2, RAC1, IFITM2,
VPS29, NFKBIE, VPS39, DDX6, CHCHD4, RPF2, LSG1, PNISR, FBXW11, LRRC37B, ISCA2, NUCB1, ATP5F1D, CMTR1, ATP5F1C, FGF10, KRTAP2-4, MARS2, H2AC13, OR1J1, RPL37A, ATXN7L3, TMEM258, WDR46, MED20,
SUDS3, H3-3A, CCDC174, ZRANB2, SLC16A3, ANKRD17, DDX46, NAA25, MFN2, RBM28, BARD1, RAD51D, RRP15, MRPS21, ZNF217, MBTPS1, NRBP1, PPP1CA, GGPS1, EMC6, ZNF407, LCE1C, H2AX, CAMLG, TICAM2,
TUBA1B, LAMTOR1, TSEN2, FPGS, COX18, YAE1, PYM1, NOL11, MOCS3, ATP6V0D1, KIF20A, H2AC4, EPC2, MRPL27, MRPL49, RPS7, ETFB, EXOC2, SETD2, SLC7A5, COPE, AZIN1, MRPS23, SP2, LARS1,
PRDM10, RRAGC, NUBP2, GLRX3, WWTR1, CEP192, CASC3, CCDC12, MKRN1, BRD8, DCTN2, RRP9, EARS2, DIMT1, MCMBP, ZC3H8, SLC35B1, MYO1H, DIDO1, NPEPPS, PFDN1, LIMS1, UCHL5, ATP5F1A, C19orf25,
RPL34, ANLN, NUP50, HNRNPR, EXOC8, CUL3, PRRC2A, ORC1, KLC2, HNRNPA2B1, SENP6, UBA52, PFDN4, MAGOH, ST20, CIT, TRAPPC2L, BLTP2, ZNF687, DHX9, SUMO2, SEC63, PCNX3, WDR33, PDPK1,
ADRM1, URB2, KRTAP5-7, FLII, DSN1, ABCF1, SRPRA, NOS1AP, NPB, IFT70A, ATP5PO, NCOR2, PFAS, BPTF, TIMM23, CTDNEP1, STXBP3, SSH2, EMC4, DDX5, UBXN4, AGAP6, CAND1, H2AC14, FCHO2,
RPL15, EXOSC9, RAD51, PPP6R3, CWF19L2, NOPCHAP1, ELOVL1, NDUFAF8, GMPPB, SDAD1, MRPS14, ZW10, ASB4, SRCAP, OR4N2, NAA35, PABIR1, NDUFB9, NOM1, CCT6A, ATP5F1B, USP39, NPAT, RAD52, COG1,
DNAJC9, TRIR, LIN7C, PDE4DIP, PDCL, KXD1, PWP1, DDX1, THOC6, RTTN, H2BC10, METAP1, GTF3C2, MRPL54, SREK1, SFSWAP, OR4K1, PC, KDM8, SH3GL1, PLA2G10, DDX52, TPI1, NBPF3, PLEKHN1,
DNAJA3, HNRNPL, BNIP1, USE1, CDC73, ARPC4, ANAPC15, STAT5A, CDK11A, MRPL57, C8orf76, BORCS8, MAX, KANSL2, SPTLC1, PPIH, TSEN34, CYCS, TMSB10, OR1D2, CRTC2, PRP4K, DHX36, SPDEF, MRPS28,
TLCD1, NCOA4, NUDCD3, DHX29, LINC03124, CYB5R4, SLC4A7, YBX1, DPY19L2, PPY, MRPS5, MRPL38, CBX1, COX17, BRCA1, METTL3, ATP5F1E, SIN3A, EXOC7, ZPBP2, BUB1, ACTR1B, MED7, TOE1, TEX10,
VMA12, TBCE, E4F1, MOG, TXNL4B, MRPS11, NAA20, ARMC5, GTF2H2C, UBE2I, INS, TAF1B, AQP7, SGO1, RHOQ, YTHDC1, WDR59, SLC7A8, ZBTB7A, ARGFX, IPO9, GTF2H4, HIRA, C1QBP, EMC1,
SEC16A, ATRIP, TSFM, OXA1L, EIF4G1, BCAS2, RNF8, ZNF442, NELFE, TTI1, MPHOSPH6, ANKRD49, TRAIP, CDC26, SPDL1, AATF, ATL2, MRPS6, GTF2H1, CEBPZ, INTS12, ANKRD20A2P, HAPLN2, RUMY2, TNNT2,
SDHA, CHMP1A, ASF1B, SETDB1, CCDC59, RPL36AL, CSH2, RINT1, ADNP, PTP4A2, NDC1, KRT33A, PPP1CB, INO80, TXNRD1, OSTC, SRRM2, ZCCHC9, ZNG1C, SKA3, MRPS27, CCNF, PRORP, SPATA31A6, MRPL18,
MRPL16, TTF2, PET117, BUD13, MYO18A, SRM, CWC25, OR11H1, GPAT2, UNC45A, UNC50, SEM1, WTAP, MRPS7, C9orf78, MIEN1, CHLSN, COA7, UTP25, COG4, WAPL, H2BC15, RBAK-RBAKDN, AP3B1, COQ4,
RFC1, SLC7A1, OR2T3, DDI2, METTL17, NFYA, ASCC2, TAF10, COX5A, HOXC10, FTSJ3, C17orf58, MRPL13, OR6F1, TIPIN, CSDE1, TEAD3, BORCS5, SUGT1, SIAH1, COPS9, GTF3C4, CACNB3, NPIPA5, EGLN2,
NAF1, KRTAP15-1, CDK12, UTP6, ZFP69B, TBC1D22B, MYBL2, ANKRD36, ZNF382, RREB1, STON1-GTF2A1L, HSCB, GOLGA8K, SURF6, SAP130, MRPS10, PREX1, LAMTOR4, MRPL36, OLFML3, RNF14, SLC20A1, DMRTA2, IST1, CD2BP2,
PGLS, DPF2, BCL9L, GPR61, NPIPA1, KNTC1, ZCRB1, DND1, SUPT4H1, GTF2F1, PPAT, UBA5, TBC1D3B, ARID1A, SDHAF2, MRPL34, UVRAG, VARS2, MRPS31, XRCC3, ZNF281, EPC1, GSDMB, DYRK1A, KRTAP9-9,
CCNE1, GEMIN2, MT2A, SUPT20H, PXN, EEF1B2, SEPHS2, ATOH1, FDPS, WDR81, SH3RF2, ZNF574, NAA30, NOC2L, TMEM167A, ISG20L2, RFC4, OR7A17, RER1, ATP6V1H, TOR2A, TFPT, OR7A10, H2AC6, PSMB7,
HNRNPF, HSP90AB1, REC8, ZNF511, LAMTOR2, POTEI, UBR5, BCDIN3D, FARS2, PSMD9, FNTA, RBFOX3, KIF14, ESPN, PTCD3, USP19, CRAMP1, CHGA, SMG8, RARS1, FBXL18, KRT31, FSCN2, ACTR10, TEF,
C1QTNF4, MRPL55, KRTAP9-8, WDR48, MRPL53, LRPPRC, BOLA2, CEP55, DPM2, RPL30, PPRC1, H2AZ1, TIMM22, STT3B, TPT1, DUSP8, PPM1E, ASB6, LSM10, SCAF11, SCRT1, METTL14, STEAP3, RPL7L1, MCL1,
UQCRFS1, EAF1, EXOC1, CCND1, TRPS1, PFDN5, NBEAL1, KPNA6, NEMF

Cells: SK-BR-3 (Breast Adenocarcinoma Cell Line)
Setup: Timecourse, 21 Days
Phenotype: cell proliferation
